# CPC013 A375 6H-BRD-K00954209-10.0

Organism: Homo sapiens
Source: Enrichr library LINCS L1000 Chem Pert
Set type: genes differentially expressed after treatment with a drug or compound
Resource: https://clue.io/

Up-regulated or higher (27):
- IGF1R (insulin like growth factor 1 receptor)
- AP3S2 (adaptor related protein complex 3 subunit sigma 2)
- GRID2 (glutamate ionotropic receptor delta type subunit 2)
- MARS1 (methionyl-tRNA synthetase 1)
- CCDC25 (coiled-coil domain containing 25)
- DAXX (death domain associated protein)
- PDGFRA (platelet derived growth factor receptor alpha)
- IL16 (interleukin 16)
- BBLN (bublin coiled coil protein)
- TNFRSF21 (TNF receptor superfamily member 21)
- CBLL1 (Cbl proto-oncogene like 1)
- AGPAT5 (1-acylglycerol-3-phosphate O-acyltransferase 5)
- BRD3OS (BRD3 opposite strand)
- AMOT (angiomotin)
- JUN (Jun proto-oncogene, AP-1 transcription factor subunit)
- KCNA6 (potassium voltage-gated channel subfamily A member 6)
- PYGL (glycogen phosphorylase L)
- KLHL26 (kelch like family member 26)
- KLHL35 (kelch like family member 35)
- CTSL (cathepsin L)
- CCND2 (cyclin D2)
- ACO2 (aconitase 2)
- PTN (pleiotrophin)
- PLSCR1 (phospholipid scramblase 1)
- HUS1 (HUS1 checkpoint clamp component)
- DTX2 (deltex E3 ubiquitin ligase 2)
- RITA1 (RBPJ interacting and tubulin associated 1)

Down-regulated or lower (75):
- PUF60 (poly(U) binding splicing factor 60)
- AMACR (alpha-methylacyl-CoA racemase)
- AK2 (adenylate kinase 2)
- C2 (complement C2)
- EIF1AX (eukaryotic translation initiation factor 1A X-linked)
- FAM153A (family with sequence similarity 153 member A)
- ESR1 (estrogen receptor 1)
- CDKN2D (cyclin dependent kinase inhibitor 2D)
- CDT1 (chromatin licensing and DNA replication factor 1)
- RUVBL1 (RuvB like AAA ATPase 1)
- CHMP1B (charged multivesicular body protein 1B)
- ARHGAP22 (Rho GTPase activating protein 22)
- AQP1 (aquaporin 1 (Colton blood group))
- SLC22A1 (solute carrier family 22 member 1)
- HNRNPAB (heterogeneous nuclear ribonucleoprotein A/B)
- ACSBG1 (acyl-CoA synthetase bubblegum family member 1)
- PPIL2 (peptidylprolyl isomerase like 2)
- CARMIL1 (capping protein regulator and myosin 1 linker 1)
- AKR1B1 (aldo-keto reductase family 1 member B)
- HFE (homeostatic iron regulator)
- APPBP2 (amyloid beta precursor protein binding protein 2)
- CRNN (cornulin)
- RFX1 (regulatory factor X1)
- CDC40 (cell division cycle 40)
- AKT1 (AKT serine/threonine kinase 1)
- BHLHE40 (basic helix-loop-helix family member e40)
- BCR (BCR activator of RhoGEF and GTPase)
- SSTR3 (somatostatin receptor 3)
- PIK3R4 (phosphoinositide-3-kinase regulatory subunit 4)
- CPNE6 (copine 6)
- ASIC2 (acid sensing ion channel subunit 2)
- CALU (calumenin)
- GULP1 (GULP PTB domain containing engulfment adaptor 1)
- ABCA6 (ATP binding cassette subfamily A member 6)
- CCR2 (C-C motif chemokine receptor 2)
- HSD17B11 (hydroxysteroid 17-beta dehydrogenase 11)
- LINC01565 (long independently transcribed non-coding RNA 1565)
- EIF4E2 (eukaryotic translation initiation factor 4E family member 2)
- RAB11FIP2 (RAB11 family interacting protein 2)
- SH3BP5 (SH3 domain binding protein 5)
- ATP2C1 (ATPase secretory pathway Ca2+ transporting 1)
- CCR9 (C-C motif chemokine receptor 9)
- ALX3 (ALX homeobox 3)
- AP1M2 (adaptor related protein complex 1 subunit mu 2)
- CYP3A43 (cytochrome P450 family 3 subfamily A member 43)
- CACNB1 (calcium voltage-gated channel auxiliary subunit beta 1)
- CTBP2 (C-terminal binding protein 2)
- EHMT1 (euchromatic histone lysine methyltransferase 1)
- EPHA3 (EPH receptor A3)
- BCLAF1 (BCL2 associated transcription factor 1)
- FBXO11 (F-box protein 11)
- CNPY2 (canopy FGF signaling regulator 2)
- PLXNA1 (plexin A1)
- EXO5 (exonuclease 5)
- ATG10 (autophagy related 10)
- HTR5A (5-hydroxytryptamine receptor 5A)
- BRAP (BRCA1 associated protein)
- IL4R (interleukin 4 receptor)
- CREB1 (cAMP responsive element binding protein 1)
- BUB1 (BUB1 mitotic checkpoint serine/threonine kinase)
- ARHGAP19 (Rho GTPase activating protein 19)
- FAM149B1 (family with sequence similarity 149 member B1)
- ENDOU (endonuclease, poly(U) specific)
- DBH (dopamine beta-hydroxylase)
- JPT2 (Jupiter microtubule associated homolog 2)
- CNNM3 (cyclin and CBS domain divalent metal cation transport mediator 3)
- ZNF148 (zinc finger protein 148)
- CASP6 (caspase 6)
- FUBP1 (far upstream element binding protein 1)
- ATF7IP (activating transcription factor 7 interacting protein)
- ABCA5 (ATP binding cassette subfamily A member 5)
- CAPG (capping actin protein, gelsolin like)
- BAHCC1 (BAH domain and coiled-coil containing 1)
- MTERF3 (mitochondrial transcription termination factor 3)
- CCL5 (C-C motif chemokine ligand 5)
